# BRD-A15079084_phorbol-12-myristate-13-acetate (PMA)_HEPG2_6.0_h_10.0_um

Organism: Homo sapiens
Source: Harmonizome dataset LINCS L1000 CMAP Signatures of Differentially Expressed Genes for Small Molecules
Set type: small molecule perturbation
Association: gene-small molecule associations by differential expression of gene following small molecule perturbation
Measurement: gene expression by L1000 assay

Increased expression (115):
CTSL, PHLDA2, IER2, GABPB1, EGR1, MX1, HMOX1, IFI44L, UAP1, XIST, KLF9, PPP1R15A, KRT14, IER3, HERPUD1, FBN2, NR4A1, HSPA13, PRKCD, SPRY1, PTX3, SOX4, JUNB, DDIT4, ZFP36,
BHLHE40, PLAUR, GRB10, THBD, SRPX, NPC1, CTSS, SAT1, ARHGEF2, SCGB1A1, EGR3, ICAM1, TNIP1, GEM, SLC7A11, TUBB6, AQP3, KRT6B, TUBB2A, VEGFA, PFKP, OAS2, HSPA6, BTG3, NFKB1,
LOX, LIF, PFKFB3, BTG2, TM4SF1, NAMPT, KRT6A, AKAP12, JAG1, DUSP1, SERPINE1, S100A2, DDIT3, SELE, GPRC5A, HMGCS1, SPTLC2, DNAJB9, KCTD9, AIM2, CHIC2, CXCL8, LAMB3, FOSL1, GFPT1,
F2RL1, SLC7A1, NFKBIA, EMP1, NEDD4L, DUSP5, NDRG1, NEDD9, FOSL2, RAPGEF5, MCL1, TXNRD1, MAFF, FABP5, SFN, MAP1B, ADGRF5, LRP10, CD55, TFPI, BCL10, GPM6B, SERPINB5, ADM, DUSP6,
RELB, MMP1, ISG20, GFPT2, KCTD5, CD9, TNFAIP3, TRIB1, MTSS1, SPHK1, 1060P11.3, SLC2A6, NIBAN1, SPRY4, PHLDA1

Decreased expression (47):
PRKCB, OLFM4, ASRGL1, SERPINA6, MAGEA3, CEBPA, DIXDC1, FBXO9, SORL1, CAV2, CLU, ACTN1, B3GNT1, ALDH5A1, GOLGA8H, ATP6V0E2, ADIRF, CAP2, FABP1, RARRES2, ITM2A, ACTG2, ERBB2, C14orf132, CRYAB,
QPRT, RAMP1, AKAP7, RIDA, BRCA1, ANXA4, PLPBP, TMEM97, DMD, MID1, QDPR, THAP11, SESN1, LEPR, AGT, HSPB8, SKP2, CASP6, COA3, AHCY, GATM, TPM1
